Set: Microbiota Orchestrates Energy Cold GSE74157 3
Species: Mus musculus
Database: Enrichr library RNAseq Automatic GEO Signatures Mouse
Study: GSE74157
Set type: genes differentially expressed between conditions of a GEO RNA-seq study

Up-regulated or higher (250):
0610030E20Rik, 1700109H08Rik, 2010106E10Rik, A130051J06Rik, Abcc5, Abcc6, Acad11, Acnat1, Acvr2a, Adgrd1, Adgrf5, Adh1, Adh7, Adipor2, Akr1c12, Akr1c13, Akr1c19, Akr1e1, Aldh1a1, Aldh3a2, Alg11, Amd1, Ankhd1, Ano3, Anxa13,
Apol9b, Aqp1, Arhgef5, Arl13b, Arl5b, Asnsd1, Atat1, Bche, Bcl2l14, Bfar, Bmp3, Ccser2, Clock, Col18a1, Col1a1, Col3a1, Col6a2, Col6a4, Cpt1b, Cth, Cux2, Cyp2j6, Cyp4a10, Cyp4b1, D130043K22Rik,
Dclre1b, Ddit3, Dhfr, Dhrs3, Dido1, Dnajc13, Dst, Dusp6, Ecm1, Ehbp1, Epas1, Ereg, Errfi1, Faah, Fam13b, Fam169b, Fam222b, Fam53b, Fbln1, Fbxo34, Fchsd2, Fgl2, Fkbp5, Flnb, Flt1,
Flvcr1, Flywch1, Fmn1, Fmo5, Foxn2, Fut8, Gal3st2c, Gas2, Ggct, Gimd1, Gk5, Gm10052, Gm14288, Gm15331, GM21897, Gm2420, Gm42927, Gm43498, Gm5537, Gm6034, Gmfb, Gnao1, Gnptab, H2-T27, Hdac11,
Hectd4, Herc2, Hexb, Hhip, Hipk1, Hsd17b13, Igfbp3, Ighv1-75, Il1rl1, Inpp5b, Insr, Itgb2l, Itpr2, Itpripl2, Ivns1abp, Kank1, Kdr, Khnyn, Kif21b, Klf15, Kmo, Kyat1, Lgmn, Lhfpl2, Lman1,
Lmbrd2, Lrp6, Ly6g6c, Lysmd3, Malrd1, Man2a1, Man2b1, Map3k13, Mapk6, Marcksl1-ps4, Mccc1, Mecom, Mgat3, Mical2, Mmd, Mtcp1, Nat8f1, Nckap5, Ndrg1, Nnt, Nopchap1, Npl, Npnt, Nr0b2, Nrg1,
Ntn4, Nyx, Oas1e, Osgin1, Pappa, Pappa2, Pax8, Pbld2, Pcdh19, Pcsk6, Pde6a, Pde7a, Pdk4, Phf3, Pi4ka, Pisd, Plekhf1, Plk2, Plscr1, Pnliprp2, Ppara, Ppef2, Ppm1j, Ppp1r13b, Ppp2r3a,
Prdm2, Prkcz, Prlr, Pros1, Prxl2a, Ptprb, Ptprg, Rbm12b1, Rbm45, Rdh7, Rdh9, Retreg1, Ric1, Ric8b, Rmnd5a, Rnf214, Sardh, Cd36, Scin, Sdad1, Sec14l2, Sema5a, Sfi1, Siae, Slc10a5,
Slc12a6, Slc13a1, Slc23a2, Slc25a33, Slc26a2, Slc28a1, Slc30a4, Slc39a8, Slc47a1, Slc5a4b, Slc5a9, Smg1, Snrk, Snx18, Sord, Sowahc, Sparc, Spen, Star, Styk1, Svip, Syne2, Synj1, Synj2bp, Tafa3,
Tbc1d5, Tbc1d8, Tfrc, Thrb, Tle1, Tm4sf4, Tmem144, Tox, Trpm7, Ttll2, Ubxn2a, Usp40, Vdr, Vps13d, Wdfy1, Wdpcp, Wdr31, Wdr7, Zbtb16, Zfp442, Zfp871, Zfp937, Zfp942, Zfp943, Zfr2

Down-regulated or lower (250):
Abcc3, Abhd3, Ada, Alad, Alas1, Alpk1, Ang4, Dao, Apaf1, Aplp2, Apoc2, Apoc2l, Apol10a, Arhgap4, Arid3a, Arl1, AY761184, B3gnt6, B4galt4, Barx2, Bcl9, Bfsp1, Bnip5, C2, Calm2,
Capn5, Casp1, Casp4, Ccl24, Ccl28, Ccl6, Ccne2, Cd14, Cd177, Cd38, Cd47, Cd55, Cdx2, Ceacam1, Ceacam10, Ceacam20, Cfi, Clca1, Cldn4, Clmn, Coro1b, Coxfa4l3, Cr1l, Cst6, Cxcl16,
Cyba, Cyp2c55, Cyp2c66, Cyp3a44, Defa-ps6, Defa17, Defa21, Defa22, Defa23, Defa24, Defa26, Defa29, Defa3, Defa30, Defa35, Defa36, Defa37, Defa38, Defa40, Defa43, Defa5, Derl3, Dio1, Dmbt1, Dnaaf9,
Duox2, Dyrk3, Egln3, Elf3, Eml2, Endod1, Eno1b, Epb41l1, Exoc3l4, Fam3b, Fam3d, Fbp1, Fcgrt, Fyb2, Gale, Gas6, Gch1, Gdpd5, Gfpt1, Gmds, Gprc5a, Gpx1, Gpx2, Gsdmc3, Gsdmc4,
Guk1, H2-Q4, Hk2, Id1, Ifi47, Ifit1bl1, Ift22, Igf2bp2, Igha, Ighv1-80, Ighv1-9, Ighv3-6, Ighv5-17, Igkc, Igkv1-110, Igkv10-94, Igkv4-63, Igkv5-45, Igkv9-123, Ildr1, Itgb5, Itgb6, Itln1, Itpr3, Jchain,
Jpt1, Kctd14, Kdelr3, Klf10, Klk1, Krt18, Lama3, Lamc2, Lgals9, Lgr4, Lyn, Lypd8, Lyz1, Mboat1, Mfhas1, Mgat4c, Mkrn2os, Mmp28, Mmp7, Mov10, Mptx2, Msi2, mt-Nd6, Muc13, Muc4,
Mzb1, Naip1, Ndufs4, Nfkbiz, Nlrx1, Nos2, Noxa1, Noxo1, Npdc1, Nt5e, Nxf7, Ociad2, Ocm, Osbpl5, Parp9, Pde9a, Pdk1, Pglyrp1, Pigr, Pla2g2a, Pla2g5, Plcg2, Plekha2, Pm20d1, Pmepa1,
Pnp, Pnp2, Prss30, Prss32, Psma6, Psmb10, Psme2, Ptk6, Ptprj, R3hdm4, Rab8b, Reg3b, Reg3g, Resf1, Rhod, Rhpn2, Ripk3, Rnasel, Rnf24, Rnpep, Rps27l, S100a11, Sack1e, Sccpdh, Sec11c,
Sema3b, Serinc2, Sfn, Sh3bp4, Skil, Slc39a4, Slc44a4, Slc51b, Slc60a1, Slc9d1, Slfn2, Slpi, Smad7, Smim33, Smox, Smpdl3a, Socs3, Sort1, Sp110, Spink4, Sprr2a1, Sprr2a2, Sprr2a3, Spsb1, Sqle,
St6gal1, Tap2, Tapbpl, Tcf7l2, Tgfbi, Tgm2, Tiam2, Tifa, Tinagl1, Tlcd2, Tmem171, Tmem253, Tmem254, Tmsb4x, Tmt1b, Tnfrsf12a, Tnfrsf13b, Trim40, Tspan1, Ttc22, Unc93b1, Vwa5a, Xk, Zbp1, Zswim4
